# RAB8B

Organism: Homo sapiens
Source: Harmonizome dataset LINCS L1000 CMAP CRISPR Knockout Consensus Signatures
Set type: gene perturbation
Association: gene-gene associations by differential expression of gene A following perturbation of gene B
Measurement: gene expression by L1000 assay

RAB8B, member RAS oncogene family. RAB proteins, like RAB8B, are low molecular mass monomeric GTPases that localize on the cytoplasmic surfaces of distinct membrane-bound organelles. RAB proteins function in intracellular vesicle transport by aiding in the docking and/or fusion of vesicles with their target membranes (summary by Chen et al., 1997 [PubMed 9030196]).[supplied by OMIM, Nov 2010] (NCBI Entrez Gene Database, 51762)

Increased expression (250):
NFATC3, RPS4Y1, DLK1, GAPDH, COPS7A, XPO7, SFRP1, FIS1, CDH1, CAPNS1, PAK1, ATP6V1D, SORL1, EIF1AY, PADI2, GREB1, PDZK1IP1, STAT3, S100A12, AMMECR1, ALOX5AP, FABP7, TARBP1, PUF60, ASCL1,
GSTP1, TARP, AOC1, CXCL12, SPINT2, SLC4A1, CX3CR1, IGFBP2, ATP8A1, RNF167, KLK6, CAPN3, GALC, TJP2, NEBL, IFITM1, LGALS3BP, MLPH, TLE4, LAT2, SEMA4D, ALAS2, AHSP, PTCH1, SELL,
ARG1, SLC7A5, FCN1, RASSF2, PNMA8A, ANK2, JPT2, CREB3L1, ANXA6, CAPG, PLAGL1, DOCK10, ANXA3, TNS1, TACSTD2, PFN1, KAZN, SH3YL1, RBM47, CDC20, CLIC3, IGFBP4, SNX11, CLIP2, PPM1H,
ATP6V1B2, ZNF274, FAXDC2, TRIP6, MNDA, TMCC2, IFI44L, SPOCK2, ALCAM, OXTR, AUTS2, ACE2, HBD, MAL, TFF3, BIN1, CCR7, SNCA, MYBPC1, EPB42, CXCR2, ABCC4, BEX3, NIBAN1, ITGAM,
RPL36, XCL1, OTULINL, FNBP1, SORD, TFF1, HACD1, GNAQ, IMPDH2, ENPP2, CST7, LGALS1, SLC2A1, SLC67A1, CRABP1, FXYD3, RNF187, COL4A5, KRT1, IFIT1, RUNX3, PHB2, ZNF146, LITAF, LAPTM4B,
HAL, HMGCS1, KAT7, LGR5, JUND, CPOX, PIK3CG, P3H2, SSBP2, RCAN1, AKT3, ADO, IL2RB, SLC25A37, LCN2, ELAPOR1, XK, PDLIM2, IKZF1, ALDH3B1, ACP3, FOLR1, JADE2, CRISP3, MLF2,
KLK10, GPR18, GATAD2A, KLK13, FKBP9, SMARCA1, WIF1, COG7, LGALS3, DMTN, NEFH, MS4A3, TCTA, HSPA8, POMZP3, KLK11, MMP8, S100A6, TRIP10, PIP4K2A, ACP5, GYPA, GPR65, ID4, RAB3B,
JARID2, USP12P1, TRIM58, IRF9, KAT2B, S100A11, PRPF4, COLEC11, LRIG1, FGFR3, TFCP2, HSPA2, TGM2, AKAP8, CARM1, PRMT1, MAN1C1, SLAMF1, MAP9, MYCL, NES, PIK3CD, NKG7, GPM6B, TAL1,
SIRT3, HNRNPUL1, PFKL, KBTBD11, ZNF586, ALDH1A2, STC2, ALDH6A1, SLC17A6, BCL2A1, ACTN4, GABARAPL1, QPCT, FKBP10, CHMP2A, IER2, LAMP1, RELB, TMEM255A, PLCL1, ELOVL1, ALAD, PIP5K1B, TAOK3, TOMM20,
VLDLR, CLDN3, SUCLG2, SF3B3, VNN2, CXCL13, ARPC1A, TBC1D4, KL, FBXO11, FCGR3B, PRKCA, CD247, RHOF, GATM, MINK1, ZDHHC7, SPTA1, LCK, PKP4, EPHB2, UBE2S, CLC, PACSIN2, KCNJ2

Decreased expression (250):
PLA2G2A CLEC2B FABP4 ASPN NNMT FN1 HS2ST1 TIMP3 ACKR3 EFNA1 ADIRF POSTN AKR1C2 TAGLN AKR1C3 AKR1C1 SNAI2 SLC38A1 POLR2D LOX COMP MFAP5 COL10A1 RGCC CXADR
MMP1 ADH1B LUM PLN ADM F2RL1 S100A2 ABHD3 SERPINF1 HEBP2 ENPP1 MMD PAN2 GJA1 LIMS1 CEL CD163 WDR7 ARHGAP29 PLIN1 EIF5A MMP11 TMEM126B PRKACB COL15A1
ADIPOQ RAMP1 SPINK1 DCN CCL2 THBS2 TFPI PCK1 LYZ MT1M MXRA5 EMP1 SORBS1 AEBP1 GLUL WTAP GAS1 CASP2 MBD2 TSPAN13 IL1R1 SOD2 ID3 TMEM47 ASPH
G0S2 FBLN1 BGN CCNA2 TMSB15A SFRP4 SLC38A2 FADS3 PLIN2 CLDN1 TBC1D9 HSPA13 PLPPR4 PCP4 GSTM3 VSIG4 CTSK CIDEC CP SERPING1 LCP1 DUSP1 COL11A1 FILIP1L HSD17B2
LHFPL2 VPS13C GRK5 CXCL9 GUSBP3 CCN2 ECM2 TDO2 AGPAT5 SULF1 TXNDC9 MECOM RARRES2 ZFPM2 APOC1 PPP1R3C SNRPG TPD52L1 FDX1 ZEB1 PDLIM3 TAF9 HOXD1 FZD6 COL3A1
SEMA3F MYO1B KHDRBS3 ZNF395 IRS1 WDR19 CPE DHRS2 ST6GAL1 SELENOF KDSR CD52 CRIP1 INHBA PMP22 KRAS TMEM70 SDC2 ENY2 CDCP1 CAV1 RNF128 TCF4 LRRC15 GPNMB
TSPAN12 GBP2 SREBF1 ALG5 UBE2B MAP7 PSCA CEMIP CILP NUPR1 BTG3 SCRG1 PFKFB3 TMED5 APOB H1-2 CHEK2 RNF115 ALOX5 TM4SF1 CALD1 TM4SF4 F13A1 CYTL1 MMP10
SLC26A2 WASF1 TWIST1 TCIM ID1 PERP ATF3 ARNT2 ZNF423 ANGPTL2 SLC30A1 PAX6 PLTP DCPH1 MRPL18 BCHE TMEM158 THBS1 CA12 SPARCL1 APOH ACSL5 ANKRD12 CFH GGCX
PSD3 TXNL1 ECM1 C3 SAP30 TMT1A H2AZ2 CMAHP CD55 HNRNPL SPP1 LAMA4 CIAO3 NEDD4 ROCK1 MACROH2A1 FKBP5 KLF9 MGP CPB1 NFATC1 CST1 REEP1 VAMP5 COL6A2
TRAM1 LACTB2 PPARG MSR1 TMEM45A CLEC3B IGFBP1 TXNDC15 IFRD2 SRSF10 GREM1 SERPINB5 ELK3 GCHFR PDE10A RARRES1 MNAT1 TMEM50B PLEKHM1 GTF2B KRT5 ABCD3 INSIG2 JCAD TTR

Link: https://ncbi.nlm.nih.gov/gene/51762
